# Topotecan (hydrochloride)_SW 1088

Organism: Homo sapiens
Source: Harmonizome dataset Tahoe Therapeutics Tahoe 100M Perturbation Atlas
Set type: drug perturbation
Association: gene-drug perturbation associations by differential expression of gene following drug perturbation
Measurement: gene expression by RNA-seq

Topotecan (hydrochloride) perturbation in SW 1088 cell line (Tahoe Therapeutics)

Increased expression (100):
ZC3HAV1, RAB1A, B2M, NR3C1, PTN, MT2A, PTMA, STC1, COL6A3, EGFR, SETD5, AGAP1, DSCAM, GOLGB1, ERRFI1, PARD3, TNKS, HNRNPH1, RNF145, PPFIBP1, PTGES2, FNDC3A, SP3, SLC25A37, COPA,
RPS5, TPR, FMNL2, CYLD, NPM1, IL6, PDIA3, CTNND1, SAMD4A, PTPN12, HLA-B, IGFBP7, AKAP12, MED13, HSP90AB1, KIF13A, ITGA2, WDFY2, TENT2, ITGB3BP, TPM3, UBR5, MPZL1, MIER1, WDR43,
RNF114, PRP4K, PPP1R12B, ASXL1, PTK2, CHMP5, TPM2, RSRC1, RSAD2, MDN1, MSN, ELL2, SPTBN1, HEATR5B, PTPRM, NEDD4L, JARID2, PFKFB3, RASSF8, NBAS, GRB10, UBA6, OGA, TIMP3, ARHGEF10,
KDM6A, ARRDC3, HOOK3, LRBA, SLMAP, GIGYF2, IL1RAP, BTBD9, SRBD1, SUCLG2, SIPA1L1, SCAMP1, FGFR1, PAPSS2, FAM13A, RAI14, PFKP, RPS8, RPS6KA3, ADAR, EFNA5, ITGA5, PPP2R2A, ANXA1, VPS41

Decreased expression (100):
- HSPA5 (heat shock protein family A (Hsp70) member 5)
- GAPDH (glyceraldehyde-3-phosphate dehydrogenase)
- VIM (vimentin)
- HSP90B1 (heat shock protein 90 beta family member 1)
- LDHA (lactate dehydrogenase A)
- TMSB10 (thymosin beta 10)
- NDRG1 (N-myc downstream regulated 1)
- LOX (lysyl oxidase)
- RABGEF1 (RAB guanine nucleotide exchange factor 1)
- LMAN1 (lectin, mannose binding 1)
- WASF2 (WASP family member 2)
- MAP1B (microtubule associated protein 1B)
- FTL (ferritin light chain)
- CALU (calumenin)
- GFPT1 (glutamine--fructose-6-phosphate transaminase 1)
- POTEF (POTE ankyrin domain family member F)
- MEF2A (myocyte enhancer factor 2A)
- ITGA3 (integrin subunit alpha 3)
- COL1A1 (collagen type I alpha 1 chain)
- CCNI (cyclin I)
- ZNF292 (zinc finger protein 292)
- FNDC3B (fibronectin type III domain containing 3B)
- GLIS3 (GLIS family zinc finger 3)
- S100A10 (S100 calcium binding protein A10)
- NRXN3 (neurexin 3)
- CADM1 (cell adhesion molecule 1)
- ANLN (anillin, actin binding protein)
- SPDYA (speedy/RINGO cell cycle regulator family member A)
- AKAP9 (A-kinase anchoring protein 9)
- RRBP1 (ribosome binding protein 1)
- EPAS1 (endothelial PAS domain protein 1)
- VCL (vinculin)
- LOC112694756 (uncharaterized LOC112694756)
- FAM162A (family with sequence similarity 162 member A)
- IGFBP3 (insulin like growth factor binding protein 3)
- CANX (calnexin)
- SEC24D (SEC24 homolog D, COPII component)
- TOP2A (DNA topoisomerase II alpha)
- PHLDA1 (pleckstrin homology like domain family A member 1)
- ASCC3 (activating signal cointegrator 1 complex subunit 3)
- ERO1A (endoplasmic reticulum oxidoreductase 1 alpha)
- SLC2A3 (solute carrier family 2 member 3)
- GBE1 (1,4-alpha-glucan branching enzyme 1)
- SEMA5A (semaphorin 5A)
- HIBADH (3-hydroxyisobutyrate dehydrogenase)
- IFRD1 (interferon related developmental regulator 1)
- EIF1 (eukaryotic translation initiation factor 1)
- CENPF (centromere protein F)
- PAN3 (poly(A) specific ribonuclease subunit PAN3)
- BASP1 (brain abundant membrane attached signal protein 1)
- SLC16A1 (solute carrier family 16 member 1)
- SEC31A (SEC31 homolog A, COPII component)
- UBC (ubiquitin C)
- ROBO1 (roundabout guidance receptor 1)
- MARCHF6 (membrane associated ring-CH-type finger 6)
- NOP58 (NOP58 ribonucleoprotein)
- PABPC1 (poly(A) binding protein cytoplasmic 1)
- RTN4 (reticulon 4)
- SEPTIN7 (septin 7)
- GLG1 (golgi glycoprotein 1)
- SPARC (secreted protein acidic and cysteine rich)
- NUCKS1 (nuclear casein kinase and cyclin dependent kinase substrate 1)
- GCC2 (GRIP and coiled-coil domain containing 2)
- DYNC1H1 (dynein cytoplasmic 1 heavy chain 1)
- PAIP2 (poly(A) binding protein interacting protein 2)
- H3-3B (H3.3 histone B)
- ERBIN (erbb2 interacting protein)
- RPLP0 (ribosomal protein lateral stalk subunit P0)
- PFN1 (profilin 1)
- TTC3 (tetratricopeptide repeat domain 3)
- SRRM2 (serine/arginine repetitive matrix 2)
- ECE1 (endothelin converting enzyme 1)
- BSG (basigin (Ok blood group))
- MARCKS (myristoylated alanine rich protein kinase C substrate)
- SEPTIN2 (septin 2)
- ZFC3H1 (zinc finger C3H1-type containing)
- ERC2 (ELKS/RAB6-interacting/CAST family member 2)
- CYP1B1 (cytochrome P450 family 1 subfamily B member 1)
- RUNX1 (RUNX family transcription factor 1)
- RACK1 (receptor for activated C kinase 1)
- CD99 (CD99 molecule (Xg blood group))
- KCNMA1 (potassium calcium-activated channel subfamily M alpha 1)
- HSP90AA1 (heat shock protein 90 alpha family class A member 1)
- RBMS3 (RNA binding motif single stranded interacting protein 3)
- ATP6V1A (ATPase H+ transporting V1 subunit A)
- BZW2 (basic leucine zipper and W2 domains 2)
- CTSD (cathepsin D)
- CALD1 (caldesmon 1)
- FUBP1 (far upstream element binding protein 1)
- MAP3K13 (mitogen-activated protein kinase kinase kinase 13)
- RPL34 (ribosomal protein L34)
- CAMTA1 (calmodulin binding transcription activator 1)
- SLC2A1 (solute carrier family 2 member 1)
- PALLD (palladin, cytoskeletal associated protein)
- SLC8A1 (solute carrier family 8 member A1)
- POLR2A (RNA polymerase II subunit A)
- RNF216 (ring finger protein 216)
- TLN1 (talin 1)
- P4HB (prolyl 4-hydroxylase subunit beta)
- SPRED2 (sprouty related EVH1 domain containing 2)
